MCF7 PELITINIB 10UM 24H
Homo sapiens, Enrichr library Sciplex Drug Perturbation Signatures 2025

Set type: genes differentially expressed after treatment with a drug or compound
Resource: https://jaspar.elixir.no/

Up-regulated or higher (498):
AAK1, AARS1, ABCA3, ABCA5, ABHD12, ACTN4, ACTR3C, ADCY9, AEBP2, AFTPH, AHDC1, AHNAK, AK1, AKAP8L, AKR1A1, AMZ1, ANKMY1, ANKRD11, ANKRD12, ANXA9, APLP2, APOD, APTX, ARHGAP32, ARHGEF10L,
ARHGEF12, ARID2, ARRB1, ATG4B, ATMIN, ATP11C, ATP1B3, ATP2A3, ATP5MC2, ATP6AP1, ATP6V0E1, ATP6V1A, ATRAID, ATXN2, ATXN7, BANP, BCAS1, BCAS3, BCAS4, BLTP1, BLVRB, BPTF, BRD3, BRF1, BTBD7,
CA12, CA2, CALCR, CALM1, CAPZB, CARMIL1, CASTOR2, CATSPERG, CCDC125, CCDC47, CD151, CD44, CD46, CD59, CDR2, CELF1, CELSR1, CEP170, CGN, CHD7, CHD8, CHD9, CIZ1, CLCN4, CLIC3,
CLOCK, CLPTM1, CLTC, CLU, COBL, COBLL1, COP1, CRACD, CRADD, CREB1, CREM, CRYBG1, CSK, CSTB, CTSA, CTSD, CTTN, CUEDC1, CUL7, CUX1, CYB561, DCAF5, DCAF6, DCAF7, DDRGK1,
DDX39B, DDX6, DENND1A, DHRS7B, DIAPH2, DICER1, DIP2B, DIP2C, DLG1, DLG5, DMWD, DMXL1, DNAJC3, DNM1, DYNC1H1, ECI1, ECPAS, EEIG1, EIF2S2, EIF3H, EIF4G3, ELF3, ELOF1, ENOSF1, EPB41L1,
EPN2, EPPK1, ERBB4, ESCO1, EXOC4, FAM120AOS, FAM177A1, FBH1, FHIT, FNBP4, FRS2, FTH1, FTL, FTSJ3, FUT8, FXYD3, FZR1, GAB2, GALNT11, GLG1, GNPDA1, GOLGA4, GOLGB1, GPBP1, GPR137C,
GRB2, GREB1, GREB1L, GRN, GSE1, GSK3B, GSN, GSPT1, GTF2E2, HELZ, HIBADH, HOOK2, HRNR, HS2ST1, HS6ST1, HSP90AA1, HSPA1A, HSPA8, HSPB1, IARS1, IER3, IFI27, IFI6, IFT88, IGF2R,
ILRUN, IMMP2L, INTS8, INVS, IQCN, ISG20, JMJD1C, KCND3, KCNK6, KDM2A, KDM4B, KEAP1, KIF13A, KIF16B, KIF1C, KIZ, KLHDC2, KLHL36, KMT2C, KMT2E, KRCC1, KRT18, KRT19, KRT8, LAMA4,
LAMP2, LAMTOR1, LARP1, LARP4, LGALS3BP, LLGL2, LMAN2, LMTK2, LNPEP, LNX2, LPCAT3, LPP, LRBA, LRRC37A3, LURAP1L, LUZP1, MACROD1, MAN1B1, MAN2A1, MANBA, MAP3K13, MAP4, MAPK14, MARCHF6, MARCHF9,
MCM3AP, MDGA2, MDM2, MED13, MED13L, MEF2A, MKLN1, MLLT10, MLPH, MPP7, MROH1, MRPL13, MRTFB, MTCH2, MUC1, MVD, MYH14, MYO15B, MYO5C, MYOF, MZT2A, N4BP2L2, NAA50, NAV1, NBEAL1,
NCKAP1, NCOA2, NCOR2, NEMF, NFAT5, NFE2L1, NFKBIA, NHERF1, NHSL3, NIPBL, NPEPPS, NPTN, NR3C1, NR6A1, NRCAM, NRDE2, NSD1, NSMCE2, NUCB2, NUDCD3, NUFIP2, NUP205, NXNL2, OGDH, OSBPL1A,
OSBPL8, OSTM1, PALS1, PARP14, PARP4, PCDHB16, PCED1B, PCLO, PCYOX1, PDCD4, PDE8A, PDIA3, PDS5B, PHC3, PHF20, PHF21A, PHGDH, PHYKPL, PIK3C2A, PIP4K2A, PJA2, PLEC, PLEKHA1, PLOD1, POC1B,
PPFIA1, PPIC, PPM1D, PPM1H, PPP2R2C, PPP2R5A, PPT1, PRDM2, PRDX1, PREX1, PRKCE, PSD3, PSMA7, PSMD1, PTEN, PTK2, PTPN11, R3HDM1, RAB10, RAB11FIP3, RAB29, RAB35, RACK1, RAD9A, RBBP6,
RBM19, RBM47, RBM6, RC3H1, REEP3, RFX7, RGS6, RHBDD2, RHBDD3, RHOD, RNASE12, RNF149, RNF213, RNF223, RNGTT, ROCK2, RPL12, RPL18, RPL37, RPL38, RPL5, RPL7A, RPL8, RPL9, RPS11,
RPS15, RPS18, RPS19, RPS2, RPS20, RPS21, RPS27, RPS28, RPS3, RPS6KA2, RPS6KB1, RPS9, RPSA, RPTOR, RRBP1, RSL24D1, RTF1, RXRA, S100A14, S100A6, SAMD12, SCAF11, SCAMP2, SCD, SDC4,
SEC63, SERPINA2, SETD2, SETX, SEZ6L2, SFTPA2, SH3BP5, SHOC2, SIAH2, SIK2, SIMC1, SIPA1L1, SLC24A3, SLC25A21, SLC25A29, SLC25A36, SLC25A43, SLC26A2, SLC29A2, SLC2A4RG, SLC31A1, SLC37A1, SLC39A10, SLC3A2, SLC75A1,
SLC7A2, SLC7A5, SLC9A8, SLMAP, SMAP1, SMARCA4, SMG1, SMIM44, SNTB2, SNX13, SNX24, SPATA13, SPATS2, SPECC1, SPIDR, SPOP, SPPL2A, SQSTM1, SREBF1, SRGAP1, SRPK2, SRRM2, SRSF11, ST7L, STARD10,
STK38, STOM, STRN3, STYXL1, SULF2, SUMF1, SVIL, TAOK1, TAOK3, TAPBP, TBC1D5, TBCE, TBX2, TC2N, TCF25, TEAD1, TESK2, THSD4, TKT, TLK1, TMC4, TMEM120B, TMEM131L, TMEM38A, TMEM9,
TNPO3, TOB1, TOM1L2, TOP6BL, TOR1AIP2, TPD52L1, TRAF3IP2, TRIP12, TRPM7, TSC1, TTC17, TTC39A, TXNRD1, UBC, UBE2R2, UBL4A, UBN1, UBR3, UBR5, UBXN2A, UGCG, UNKL, USP32, USP34, USP54,
VCP, VPS13B, VPS13C, VPS53, VSIG10, VTI1A, WBP1L, WDFY3, WDR59, WIPF1, WNK1, WWC1, XIAP, XKR6, XRN1, ZBTB4, ZBTB7A, ZFAND3, ZMYND11, ZNF148, ZNF292, ZSWIM6, ZZEF1

Down-regulated or lower (498):
ABCA12 ABHD2 ACTG1 ACTN1 ADAMTS19 ADARB1 ADCY1 ADGRG6 ADIPOR2 AGAP1 AGR2 AKAP11 ALMS1 ANK3 ANKRD28 ANKS1B ANXA2 AOPEP AP2A1 AP2M1 APBB2 APPBP2 AREG ARFGEF1 ARHGAP24
ARL15 ARPC2 ARSG ARTN ASPM ATAD2 ATIC ATP1A4 ATP1B1 ATP2B1 ATP8A2 ATP9A ATXN1 ATXN10 ATXN7L1 AUP1 B4GALT1 BASP1 BAZ1A BCL2 BCLAF1 BMP7 BMPR2 BRIP1 BTBD9
CACNG4 CADPS2 CALM2 CAMK1D CAMSAP2 CAP1 CAPNS1 CASK CBR4 CBX5 CCND1 CCNI CCSER1 CD24 CD81 CDC14A CDCA4 CDH18 CDK19 CDK6 CDV3 CEP15 CEP89 CERS6 CFAP44
CHD4 CHD6 CHLSN CKAP4 CLDN3 CLNS1A CLSTN2 CMSS1 COL4A5 COX6C COX8A CPA6 CPLANE1 CPT1A CRIM1 CSDE1 CSE1L CTNNA1 CTNND2 CUL3 CYP1B1 CYRIB DAAM1 DCDC2 DDAH1
DDX17 DIAPH1 DLC1 DLGAP3 DNAJC1 DNAJC22 DNMBP DOCK1 DOCK4 DSCAM DSPP DTD1 EAPP EEF1A2 EEFSEC EIF4B EIF4G1 EIF4G2 EIF5AL1 ELAPOR1 ELP2 EMCN EMP2 ENO1 EPHA4
ERBB3 ERGIC1 ESR1 ESRP1 ETV6 EVL EYA2 EZH2 FANCA FAXDC2 FBXL18 FGF13 FLNA FOXJ3 FOXN3 FOXO3 FOXP1 FREM2 FUS GALNT6 GAPDH GAPVD1 GAREM1 GATA3 GATAD2B
GDI2 GFRA1 GLCCI1 GNA12 GNA14 GNAS GNB2 GPC6 GPRC5A H1-10 H2AZ1 H3-3B HACD3 HECW2 HELLS HIF1A HIVEP3 HMCN1 HNRNPA1 HNRNPAB HNRNPD HNRNPF HNRNPK HNRNPR HS3ST3A1
HUWE1 IDH2 IGF1R IGFBP5 IGSF1 INPP4B INTS2 IRF2BPL ITGA2 ITGB4 ITM2B ITPRID2 IVD JAK1 JARID2 JPT1 JUP KARS1 KAT6B KAZN KCTD3 KDELR2 KDM5B KIAA1958 KPNA2
KPNA6 KPNB1 KRT80 KYNU LAPTM4B LARGE1 LCOR LCORL LDLRAD4 LMNA LRP1B LRPAP1 LRSAM1 MACC1 MACF1 MAGI3 MALRD1 MAML3 MAP3K1 MAP3K20 MAP3K3 MAP3K5 MASTL MBNL1 MBTD1
MCCC2 MCL1 MCM4 METAP2 MGP MIS18BP1 MKI67 MPP2 MRPL30 MRTFA MSH2 MSH3 MSI2 MTREX MYH9 MYL12B MYO10 MYO1B MZT2B NAALADL2 NAV2 NCAM2 NCAPD2 NCKAP5 NEBL
NECAB1 NECTIN2 NEDD9 NF1 NFATC2 NFIB NHP2 NHS NHSL1 NLN NMD3 NOP58 NOTCH2 NPAS3 NPM1 NPNT NR2F2 NRBP1 NRG3 NRIP1 NRP1 NUCKS1 NUMA1 NUP107 ODF2
OGA OLA1 ORAI2 OSBPL10 PA2G4 PABPC1 PALLD PARD3 PARD6B PARN PAWR PBX1 PBX3 PCDH7 PCSK6 PDS5A PFKP PFN1 PHB2 PITPNC1 PKM PKP4 PLCB1 PLEKHA5 PLEKHA6
PLEKHA7 PLEKHF2 PLK2 PLOD2 PLXDC2 PLXNA4 PMEPA1 POGZ POTEF PPDPF PPIA PPIB PPM1E PPM1G PPP2R5C PPP6R3 PRC1 PRICKLE2 PRKAG2 PRKAR2A PRKCA PRKCSH PRKD2 PRKDC PRPF40A
PRPF6 PTBP1 PTBP2 PTMA PTMS PTPRE PTPRG PTPRK RANBP17 RBBP4 RBBP7 RBL1 RBM39 RBMX RBPMS RDX RERE RERG RGS12 RGS3 RHOBTB3 RHPN2 RIMS2 RMND1 RPL30
RPLP0 RPLP2 RPRD2 RPS12 RPS29 RPS6KA5 RSF1 RTF2 RTN4 RTN4RL1 S100A10 SACK1B SASH1 SCAI SCARB1 SCCPDH SCD5 SCUBE2 SDK1 SEC11A SEC16A SEMA3C SEMA3E SEPTIN11 SERPINA3
SET SF3B3 SFPQ SGCG SGMS1 SH3BGRL SHISA9 SHROOM2 SIDT1 SIK3 SIPA1L3 SLC19A1 SLC1A5 SLC25A24 SLC25A5 SLC38A1 SLC38A2 SLC39A6 SLC6A14 SMAD3 SMARCC1 SMC4 SMIM14 SMYD3 SNRNP70
SNRPA SOS1 SOX4 SPTBN1 SPTSSB SRSF4 ST8SIA4 STAG2 STARD13 STC1 STC2 STX8 SULF1 SUPT16H SYAP1 SYT10 SYT12 SYTL2 SYTL4 TACC1 TAF3 TAGLN2 TANC2 TAX1BP1 TBL1XR1
TCF7L2 TCTN3 TENM3 TET2 TFDP2 TFF1 TGFB2 THRAP3 TIAM1 TMEM150C TMEM164 TMOD3 TMPO TMPRSS4 TMSB4X TMTC2 TMX1 TNK2 TP53BP1 TPM3 TPM4 TPR TPT1 TRA2A TRERF1
TRIM25 TRIM33 TRPS1 TSC22D2 TTC3 TUBA1B TUBD1 TUFM TUG1 TXNIP UBE2H UBE2M UGDH USP37 USP9X UST UTRN UVRAG VAPB VAV3 VMP1 VPS72 VTA1 WAC WDPCP
WDR70 WWOX WWP1 XBP1 XPO1 XRCC5 YWHAB YWHAZ YY1 ZDHHC9 ZFHX3 ZFR ZHX2 ZKSCAN1 ZMYND8 ZNF217 ZNF367 ZNF609 ZNF704 ZNF791 ZNF804B ZNRF3 ZXDC
